Rat ventricle 4 months vs 21 months GDS399 aging:112
Rattus norvegicus, Enrichr library Aging Perturbations from GEO

Study: GDS399
Set type: genes differentially expressed between older and younger samples
Resource: http://www.ncbi.nlm.nih.gov/geo/

Up-regulated or higher (247):
Atg16l1, Rpl17-ps1, Mt1a, Cd36l1, Rps3a, Penk, Hbbl1, Mgp, Rps25, Naca, Tufm, Prdx6, Igfbp6, Ndrg2, Kank2, Srsf5, H3f3b, Nek7, Espn, Higd2a, Ltbp1, Rpl3l, Oas1a, Myl12a, Rps29,
mt-Co1, Bud31, Rpl5, Rps7, Sftpc, Pkia, Ddx3x, Tcap, Tpi1, Decr1, Ces1d, Cap2, Cd36, Rps15a, Slfn2, Bgn, Lat, Itgb1, Mfge8, Rpn2, F2r, Rps11, Cnbp, Ptma, Ubc,
Eif4g2, Maoa, Rps19, Rpl17, Dcaf6, Pam, Serping1, Inhba, mt-Nd1, Rpl19l4, Plat, Timp1, Rps23, C1s, Ddit3, Slc41a3, Ezr, Rps5, Rpl24, Rps10, Ccl5, Prdx1, Rps16, Nppb, Bnip3l,
Sub1, Hsd11b1, Ctss, Rps26, Lum, Hbb-b1, Tcta, Rpl41, Gzmk, Acta1, Gns, Alas2, Mt2, Slc12a7, HBA1, Txnrd1, C1r, Id2, Loxl1, Ccl4, Rpl32l3, Cfd, Rps4x, Sdcbp, Arl4a,
Psap, Pmp22, Rpl8, RT1-T24-4, Rpl23a-ps20, Ivns1abp, Cd63, Rab11fip3, Hadhb, Eef1a1, Dcn, Rpl27a, Nsfl1c, Irf7, Rpl29, Ankrd1, Pla2g2a, Rpl9, Rpl18a, B2m, Mrfap1, LOC100362049, Rpl12l2, Ifitm3, C1qb,
Ubb, Dnpep, Rgs14, Tmsb10, Rpl12, Gsta1, Cfb, Morf4l2, Coxfa4, Bex3, Xdh, Rpl22, Lgals1, Rps14, Mgst1, Slc16a1, Rpl23, Rpl31, Lbp, Kctd13, Mdh2, Rps9, Rps27a, Pmepa1,
Pabpc4, Rpl3, Serpine1, Glul, LOC100363671, Rps12, Anxa2, Txnip, Ucp1, Fam162a, Flnc, Cox6c, Syt5, Grpel1, Cd151, Aldh1a1, S100a4, Ctsb, Ager, Crispld2, RT1-Cl, Rpl37, C4b, Fabp4, Fcgrt,
Copz1, Rap1b, Rpl36, Rpl21, Crp, Rack1, Ftl1, Nfkb1, mt-Nd2, Ly6c, Rps24l7, Csrp3, Ptp4a1, Ccl2, Selenop, Atp5pb, Prnp, Id3, Gaa, Lyz2, Sh3kbp1, mt-Co3, mt-Atp6, Gda, Rpl36al1,
Tmbim6, Uba52, Adissp, Myh7, LOC687048, Rps6, Apoe, Cpz, Pln, Tom1l2, Cd247, Tsc22d1, Rps3, Ahnak, Rpl26, Cd59b, Anxa5, Tjp1, Nppa, Rpl13a, Rpl27, RT1-CE12, Ndufs6, Atf3, Trim54,
Rps17, LOC683399, Hibadh, Rpl39, Rpl4, Tomm6, Atp5if1, Btg1, Tagln, Timp2, mt-Nd6, Ctsl, Capg, Thrsp, Rpl11, Rps8, Psma6, Eif4a2, Sqstm1, Sorbs2, Snrnp70, Alox15, Acadl

Down-regulated or lower (352):
Abcd3, Acaa2, Acadm, Acads, Acadvl, Ackr5, Actb, Actc1, Actg1, Actn2, Acy1, Adgrl1, Adra1b, Akr1a1, Akr1b1, Akt1, Aldoa, Alkbh2, Alpl, Ap1b1, Aqp1, Aqp7, Arf1, Asb2, Asph,
Atp1b1, Atp2a2, Atp5f1a, Atp5f1b, Atp5f1c, Atp5f1d, Atp5f1e, Atp5mc1, Atp5mc2, Atp5pd, Atp5po, Bcat2, Bsg, Btg2, Calr, Calu, Canx, Capns1, Cavin3, Cbfb, Ccnd3, Ccng1, Cd3e-ps1, Cd74, Cdc34,
Cdc42, Cfl1, Chkb, Ckm, Ckmt2, Clu, Col1a1, Col1a2, Col3a1, Colq, Cops7a, Cox4i1, Cox5b, Cox6a1, Cox6a2, Cox7a2, Cox7a2l, Cox7b, Cox8a, Cox8b, Cpsf4, Cpt1b, Cpt2, Crip2, Cryaa,
Cryab, Cs, Csf2rb, Csnk2b, Ctbp1, Ctdsp1, Cuta, Cxxc5, Cyc1, Cycs, Cyp2a1, Cyp3a23-3a1, Dad1, Ddr1, Ddt, Des, Dgat1, Dlat, Dlg4, Dlst, Dmbt1, Dusp1, Dynlrb1, Ech1, Echs1,
Eci1, Eef1a2, Eef1g, Eef2, Ehd4, Eif2b2, Elob, Eno1, Etfdh, Fabp3, Fabp6, Fdxr, Fhl2, Fis1, Fkbp1a, Fkbp2, Fkbp4, Flot1, Flot2, Fmc1, Foxe1, Foxe3, Fxyd1, Gapdh, Gas7,
Git1, Gmpr, Gnai2, Gnas, Gnb3, Gng5, Gpx1, Gpx3, Gpx4, Grik5, Grina, Gstm2, Gstm7, Hadha, Helz, Hpca, Hr, Hras, Hsf1, Hsp90ab1, Hspa8, Hspb1, Hspb2, Hspb6, Hspd1,
Hspe1, Hyal2, Idh2, Idh3g, Inha, Iqsec1, Isoc2b, Itga7, Ivd, Jph2, Jup, Kcnh3, Kcnj11, Kcnn1, Lamb2, Lbh, Ldb3, Ldha, Ldhb, Lep, Lgals3bp, Lmna, LOC100361879, LOC100363434, LOC257642,
Micos13, LOC680324, LOC683761, Cox6b1, Lpl, Map1lc3a, Map2k2, Mapk3, Mdh1, Mef2d, Mfn2, Mgll, Mgst3, Mif, Mpst, Mrpl45, mt-Co2, mt-Cytb, mt-Nd4, mt-Nd5, Muc17, Myadm, Myh6, Myl2, Myl3,
Myl6, Myl7, Myo1c, Nat2, Natd1, Ndrg4, Ndufa3, Ndufa5, Ndufa6, Ndufa8, Ndufa9, Ndufab1, Ndufb10, Ndufb2, Ndufb3, Ndufb4, Ndufb5, Ndufb6, Ndufb8, Ndufb9, Ndufc1, Ndufc2, Ndufs4, Ndufs5, Ndufs7,
Ndufs8, Ndufv2, Ndufv3, Nfyc, Ngfr, Nkx2-5, Nme2, Nnt, Nras, Nucb1, Nudt4, Oaz1, Or1f32, Olr1469, OLR1696, Pcbp4, Pcsk6, Pdk2, Pdlim1, Pdyn, Pebp1, Pfkm, Pgam1, Pgam2, Pgk1,
Pitpna, Pkm, Pomp, Ppard, Ppia, Ppif, Ppp1ca, Ppp2r1a, Prdx3, Prkab1, Prkaca, Prkar1a, Prkar2a, Prkcg, Psma7, Psmb2, Psmb5, Psmd4, Psme1, Ptgir, Ptms, Ptov1, Pygb, Pygm, Rab10,
Raf1, Rala, Ralgds, Rara, Rbck1, Rbpms, C8h15orf61, RGD1562409, Rpl19, Rpl28, Rplp2, Rps15, Rps18, Rps2, Rps24, Rpsa, Rrad, RT1-DOa, RT1-A, Rxrg, S100a1, Scn1b, Sdha, Sec31a, Slc25a11,
Slc25a3, Slc25a4, Slc25a5, Slc28a1, Slc2a4, Slc4a3, Slc6a8, Socs3, Sod1, Sod2, Sparc, Spink8, Sprr1a, Suclg1, Supt5h, Syn1, Taf10, Tango2, Tcp1, Tecr, Tef, Tesc, Thra, Timm17a, Tle5,
Tmed10, Tmem214, Tmem255b, Tmsb4x, Tmt1b, Tnni3, Tnnt2, Tpm1, Tpt1, Trap1, Tspan3, Tuba1b, Tuba1c, Tubb5, Txn2, Ucp2, Uqcr11, Uqcrc2, Uqcrfs1, Vdac1, Vegfb, Wfdc6a, Ybx1, Yif1a, Ywhah,
Zfp36l1, Zfp580
